# ITPKA

Organism: Homo sapiens
Source: Harmonizome dataset LINCS L1000 CMAP CRISPR Knockout Consensus Signatures
Set type: gene perturbation
Association: gene-gene associations by differential expression of gene A following perturbation of gene B
Measurement: gene expression by L1000 assay

inositol-trisphosphate 3-kinase A. Regulates inositol phosphate metabolism by phosphorylation of second messenger inositol 1,4,5-trisphosphate to Ins(1,3,4,5)P4. The activity of the inositol 1,4,5-trisphosphate 3-kinase is responsible for regulating the levels of a large number of inositol polyphosphates that are important in cellular signaling. Both calcium/calmodulin and protein phosphorylation mechanisms control its activity. It is also a substrate for the cyclic AMP-dependent protein kinase, calcium/calmodulin- dependent protein kinase II, and protein kinase C in vitro.[provided by RefSeq, Apr 2011] (NCBI Entrez Gene Database, 3706)

Increased expression (250):
LYZ, PCNA, CXCL9, RPS4Y1, CSTA, TFF1, BASP1, SFRP1, TNC, KYNU, HBD, S100A9, DHDDS, SNCA, CCL19, SLC6A8, TCN1, PCLAF, CSF2RB, XPO7, SRC, TFF3, KDM5D, STOM, PCOLCE2,
NUSAP1, OLFM1, AHSP, OLFM4, HMGB2, IGFBP5, SLC4A1, ANPEP, CA2, CA12, COL15A1, S100A12, RAD23B, TYMS, CFD, ENPP2, NME4, RPS5, S100P, PITPNC1, SERPINB3, PRPF4, ZMYM2, S100A8, SKIC8,
MUC5B, KRT16, RFC5, ZNF185, TESC, MGLL, CTSZ, PLPP3, PLIN1, GMDS, CCDC85B, DCXR, CXCL12, EIF1AY, ACKR3, SLC27A2, MUC1, EIF4B, PSPC1, BHMT, GBA3, IDH2, SLC6A14, KRT14, NTS,
CSRP3, NOP53, ADAMDEC1, ANP32E, CPS1, PIGB, CD2, BIRC5, GRAMD4, CRYL1, AURKA, CNN1, AGPAT5, HMGB1, MAL, SLC37A4, DCPS, PLTP, NREP, PGD, CYP1B1, H2AZ2, GLYAT, APOD, S100A7,
CYBA, SH3BGRL, TMCC2, CDKN1B, SERPINF1, KIF20A, TFDP1, PRIM1, PIR, MMP9, ANP32B, SPCS3, ALAS2, KANK1, CENPE, SERPINB5, PWP1, CCR7, TMPO, GLUL, KRT5, POU2AF1, MDFIC, IDO1, CAV1,
CHSY1, CYP4F3, KRT15, NPM3, RPA3, BPGM, PRC1, PSMA2, GRB14, LSM5, ALDH2, PSIP1, CENPU, NUDT1, TBL1X, DERA, IMPDH2, CBR3, HADHA, TP63, RANBP1, IMPA2, KRT6B, DEPTOR, CEP15,
CHGB, CST3, IVNS1ABP, TOB1, DSG3, LEP, NDN, ADIPOQ, PBX1, ADM, HS2ST1, BAG1, LIG1, CTSC, TMT1A, TXN, GABRP, MSMB, SMC2, AKR7A3, POLE2, PCGF2, FXYD2, ACSL1, SLC17A3,
CD248, G0S2, LGALS13, BTG1, PCK1, XK, JCHAIN, HMGB3, ACKR1, WFDC1, EPB42, KRT17, GRB7, TDP1, CHST2, NEK2, RPL13, BSG, ALAD, ATG3, PXMP2, PSMB3, SSX2IP, MCAM, GALNT12,
NFIB, ATP5MC2, PSMD5, APOBEC3B, SLC3A1, AOC3, DLGAP5, RBM38, SUCLA2, MSRA, BRCA1, DNASE1L3, DUT, EIF4EBP1, LMNB1, ERLIN2, MS4A3, HBB, BHMT2, MUC5AC, PLA2G7, PRDX4, SLC25A15, CEACAM5, ACAT1,
PPP1R1A, LSR, PDZK1, GTPBP8, KLF1, RAB33A, RPS6KA1, CDCA4, RAB21, MT1X, KHK, PCTP, ADI1, DHRS9, ZW10, DMTN, HMBS, RBBP4, SET, DEFA4, EPS8, CHRDL1, LSM7, NHERF1, HOXA10

Decreased expression (250):
DHRS2, XIC, CLIC5, SPON1, HMGCS1, LYPD1, LAPTM4B, CFB, NPIPB3, ADD3, C3, COL11A1, CYP4B1, WT1, PNMA2, CFI, HSPA1A, THBS2, DHCR24, CX3CR1, SST, SERPINA5, TM4SF1, TRIB3, CHI3L1,
PEG3, PEG10, TSPAN8, ITGAM, ANKRD10, TNNC1, SCGB2A1, SFRP4, DLK1, PITX3, NOTCH2NLA, RNASE1, SV2C, IFI27, MXRA7, DCN, DNAJA3, FOLR1, CCNA2, LRRC17, CXCL8, AHR, GADD45A, PDZD2, GATA6,
TAC1, KLK5, GLS, ABAT, F2RL1, SLPI, ALOX5, SYBU, FUT8, STK10, S100A10, IER5, LRRC15, SERPINA3, MXRA5, MBOAT7, ARHGAP29, GAB2, VGLL4, GASK1B, CLEC2B, COMP, MARCHF6, EGR3, CASP10,
CCN3, NOTCH2, DAPK1, LIMCH1, ENC1, DACH1, ZBTB20, PPP1R15A, LIF, CDH2, TARP, PLS3, USP6NL, LEF1, ACAA1, MICAL2, FAM110B, EGR2, DPYSL3, PTPRE, KLF6, EMP1, BEX3, MVP, ALB,
BEX4, ALOX5AP, EMP2, TUBB2B, SP110, PLSCR4, COL10A1, KRT18, HSPA6, MBNL2, DKK3, SLC25A14, NBPF10, FAM30A, GUSBP3, PIEZO2, RUNX1, APOC1, MCL1, PARP2, ECM1, PDGFRA, MSMO1, FMOD, NEDD9,
MYO6, NPTX2, HOPX, RNF128, SAMD4A, MSR1, SCG5, BTG3, TMED5, AEBP1, PAPSS2, SNAI2, SLC34A2, ATF3, GPRC5B, NLGN4X, PPFIBP1, MGAT4A, SIRT3, CCN2, GAS7, CD99, PLK2, TREM2, TOX,
HSPA12A, ARHGEF3, NKX2-1, BIK, TPD52, ZNF160, ABLIM1, NAMPT, PXDN, CAPRIN2, CEMIP, CP, NSG1, DPP4, TCEAL9, CPB1, STK26, FN1, DOK5, GUCY1A1, MOAP1, TNNT1, EFHC1, IFI44L, CDH11,
AAMDC, PON2, QPRT, ABCC1, ASNS, ZNF91, KCNS3, TIPARP, CHRNA1, DOCK9, DOCK4, PARP12, SERPINA1, OBSL1, VSIG4, ITPR3, CCL20, FBLN5, CERS6, NDFIP1, COLEC12, CRABP2, PLAT, SGCE, ST6GALNAC5,
POLR2I, XPNPEP1, IFIT2, KLK10, FOSL2, ATP8B1, SERPINI2, PMAIP1, STX4, NVL, ME1, PCP4, EFNA1, HOMER1, MERTK, AUTS2, FGFR1, RIGI, PLA2G1B, NEU1, PAK1, EIF5A, ADGRG2, SARAF, JMJD6,
ALDH3A2, CXADR, RGS4, NCKAP1, TLR7, SMPX, NPY, SGCB, NNMT, ADGRF5, SPINK1, ADAM17, PLLP, TNFRSF21, FBXW12, DKK2, GBP2, GNAS, IL1R1, TCTA, REEP1, FABP7, DNAJB1, SOX11, LY96

Link: https://ncbi.nlm.nih.gov/gene/3706
